# Able Endotheliocytes Cultivated Electrospun GSE123045 3

Organism: Homo sapiens
Source: Enrichr library RNAseq Automatic GEO Signatures Human
Set type: genes differentially expressed between conditions of a GEO RNA-seq study

Up-regulated or higher (250):
LACC1 ATP2B1 XXBAC-BPG32J3.22 ARL17A ARL4C ERG28 SLC7A8 TSPAN7 AC129492.1 GCLM NR3C1 COL11A2 TM7SF2 NOS1 CYSTM1 ZNF18 CD82 ME1 FDFT1 ZNF581 NTAN1 CBR3 SDCBP TBL1X CYB5D2
SNAP91 TSHZ1 FTH1P20 PRKAR2B IGBP1 WDSUB1 TMEM150A CMAHP PPP1R7 INSIG1 CRYL1 CYBRD1 NME3 H2AC6 NGRN AQP1 MYZAP B3GALT4 GIPC2 SQLE TIPARP SAV1 ACKR4 COMMD3 EPS8
EEF1A1P5 RP11-466H18.1 IRS2 ZNF658 LPAR1 RELB KLHL5 FRMPD4 TIPE3 ANKHD1-EIF4EBP3 NUPR1 SGK2 AHR PGD CTD-2545G14.7 SLC38A6 GLRX SYF2 MSMO1 RP11-761N21.2 ZNF773 ATP6V0E1 HMOX1 FTH1P15 ELOVL6
KLHDC2 ACKR3 COL14A1 RPL23 CAMLG VIPR1 RNASE1 LZTFL1 BMPER PLPP3 UNC50 IDI1 BORCS7 TIMM9 HEBP1 RPP25 NDRG4 TCEAL1 ZSCAN26 SELE BIRC3 KLHL3 ZC3H12C RP11-603J24.9 GEM
C2orf76 FTH1P7 TBC1D3L APH1B SNX2 RHOD HS3ST1 HMGCS1 CHMP2A CLIC2 HEBP2 ZNF358 LMO4 PMS2P10 CEBPD FTH1P23 RAB13 CLK1 SLC48A1 HDAC9 STAB2 RPL32P29 LEPR CEMP1 ACTR3B
EPHX1 HTR2B ZNF181 FTL HOXD8 PLIN2 EGLN3 LIPT1 HMGCR TECRP1 TSC22D3 TTC39A HIF3A NFKBIA ITGB4 C2CD4B SORBS1 GPER1 ABHD17C RSPH10B PTRH2 ZNF572 SC5D RPS27 SMDT1
CH17-264B6.4 LY96 ACOT1 SLC7A11 SLCO4A1 GPR162 AKR1C1 RNASE4 UCHL1 NDUFAF7 SREBF2 TMEM267 ZNF853 LDB2 WTAPP1 SLC9A9 NOXA1 CEMIP RAC2 NOS3 VIP ABI3BP CASP12 RENBP RPS23P8
CREM TBC1D15 RP11-51F16.8 MYRIP FRY INO80B-WBP1 CAMK2D MAFB SLC2A3 FNDC4 ZNF385D SNAPC5 ALDH1A2 DNAJB4 PPCS EIF4E3 DLL1 NMNAT1 HINT1 NUDT9 TPT1 AC007325.4 C1orf21 FTH1 ADPRM
SQSTM1 PTGR1 ZNF555 NDRG2 TRAPPC2B MTURN LURAP1L TMEM106C TMEM120A AHRR ANKRD9 PIERCE2 DUSP4 KLF11 ADAMTS1 ATOH8 CREG1 PINK1 HSD17B14 SAT2 CLK4 IDH1 RP3-461F17.3 RPL21P75 CTNS
LYN NQO1 ETS2 TCEAL4 FAM161B ID1 SETD6 GSTM2 ID3 HSD17B8 INKA1 PLPP1 AFF2 CFAP36 RALGAPA2 SCD ZNF219 C1QTNF4 DUSP5 HSBP1L1 CYP1A1 NOP53 EEF1A1P6 GPANK1 COMMD6

Down-regulated or lower (250):
RMI2 DHFR DHRS3 ECT2 CCNF FLNB CIP2A CENPE PRR11 VASH1 CKAP2L GINS2 KIF20A CDCA2 FBLN5 CENPA E2F1 GBP1 CENPN KIF18A PIMREG MYBL2 MCM2 HROB TRIM59
SPOCD1 KIF15 ASF1B MAFK CDC25A CHST1 NF2 MCM4 IFI44L DLGAP5 SGO1 RRM2 EPSTI1 ACTG2 RAD51AP1 CHTF18 BUB1 CEP55 FBXO5 ENG PCLAF TCF19 TROAP POLQ DTX3L
PLXNA2 FEN1 ZC3HAV1 RECQL4 SPAG5 SPC25 NCAPG TMPO PDGFB PPM1K PHF19 GINS1 CMPK2 PARPBP EIF2AK2 GTSE1 CDCA3 SLC2A1 TYMS DNMT1 MPP4 CXCL10 CCNB2 MX2 CENPU
CDK1 PFKP UBE2S CENPF GGH ACTN4 UHRF1 HJURP MYBL1 CCNB1 SKA3 MAD2L1 ANLN FBXO32 PDLIM7 CDCA4 IFIT1 TFRC ORC1 MICAL2 MCM5 PITPNM1 NUSAP1 PBK TACC3
GLIPR1 SKA1 ESCO2 HMMR MARCHF4 NEK2 RSAD2 SPC24 ARHGAP11A CHAF1A CDC20 OAS2 KBTBD11-OT1 HIC1 SMC4 KIF4A EZH2 MCM6 CDC45 HBEGF CKS1B FOXM1 PKMYT1 IQGAP3 RTKN2
PRC1 CDH2 TAGLN SMC1A DIAPH3 CDKN3 ESPL1 ISG15 FANCI PLK4 OAS3 IRF7 ZWINT UBE2C PSRC1 TK1 PAICS SPDL1 PSMC3IP MX1 NEDD9 GADD45B KIF23 H2AX CDCA5
CIT OIP5 KIF2C IFI27 GRPEL2 TPX2 PDGFC SACK1D TOP2A AURKB ATAD2 C12orf75 KIFC1 CXCR4 NDC1 COL12A1 CYP26B1 LMNB1 CDT1 NCAPD2 TUBA1B SMC2 BIRC5 HTR1B SAPCD2
EXO1 TNC FAM111B PTTG1 TINAGL1 XAF1 RCN3 AURKA AC027682.1 BRIP1 RP11-500M8.7 PRSS23 TICRR RP11-619A10.1 LIMS3 CNN2 KRT80 BUB1B PLK1 ERCC6L CLSPN NDC80 NCOR2 MELK FANCD2
PCNA CCNE2 MKI67 RRM1 CHRNA1 AC108938.5 DEPDC1B DEPDC1 NCAPG2 PCDH1 SERTAD4 AKAP12 CENPK KIF22 IFIT3 HMGB2 OAS1 ARHGAP11B SPSB1 NCAPH IFI6 KIF11 KIF20B OASL FANCA
TTK CENPW KIF18B CDCA8 HELZ2 ASPM RANGAP1 SGO2 DLC1 THSD4 EMC1 MCM7 NUF2 SHCBP1 INCENP RACGAP1 CERKL LMNB2 WDR62 MCM10 CCNA2 KNL1 NES RAD51 TRIP13

Study: GSE123045
